Perturbed factor: p63 (DataSet_11_099)
Species: Mus musculus
Database: KnockTF
Method: differential expression after knockdown or knockout of a transcription factor or cofactor; direction is not given

Most changed genes, in the source's order (500):
Clu, Krt18, Krt79, Bex1, Gpr15lg, Msln, Psca, Krt8, Cldn3, Tgfbi, Dhcr7, Spns2, Mal, Nupr1, Lce1b, Lce1a2, Timp3, Prss22, Gabrp, Nrep, Cystm1, Pthlh, Prom1, Il1a, Lce1a1,
Akr1c18, Krt6b, Ptgs1, Klk6, Sprr2f, Epcam, Csrp2, Tnfrsf18, Krt1, Lce1i, Lce1h, Krt4, Fabp4, Wnt7a, Arg1, Serpinb6c, Degs2, Slco2a1, C2cd2, Ccl20, Krt77, Cyp2b19, Thbs1, Xdh, Cryab,
Ivl, Myzap, Serpinb7, Col4a2, Krt10, Pttg1ip, Tnfaip2, Trex2, Timp2, Ckmt1, Col4a1, Irs1, Kctd4, Cldn7, Tnnt2, Klk7, Dst, S100a4, Lce1d, Tm4sf1, Aox4, Vasn, Il18r1, Gpcpd1, Thbd,
Chdh, Serpinb11, Ccng2, Vsnl1, Anxa9, Lancl1, Trp63, Dusp18, Myl9, Acer2, Dnase1l2, Errfi1, Prdm1, Bex4, Maoa, Rnase4, Casq2, Plek2, Akap12, Crip1, Igfbp7, Pycard, Snai2, Cers2, Prss8,
Cldn4, Hpgd, Inhba, Ptgs2, Prdx3, Krt23, Plekhh1, Impact, Gpsm1, Mst1r, Fxyd3, Cd200, Myl7, Hrnr, Cited2, Notch1, Clic4, Ctsh, Cidea, Kctd11, Pla2g7, Homer2, Vav3, Pinlyp, Slc23a2,
Bspry, Arl6ip5, Krt80, Il18, Krt7, Rdh10, Slc40a1, Wfdc2, Slc2a1, Dcxr, Epn3, Dyrk3, Slc6a14, Fam3c, Edn1, Cdc42ep3, Acta1, Itgb4, Ifi202b, Isg20, Atp6v0e2, Ms4a10, Polr3g, Gjb2, Btbd3,
Clca2, Ctsz, Cadm4, Dll1, Lgalsl, Bst2, Metrnl, Ereg, Hmox1, Tgfb3, Lpl, Mafb, Ces2e, Loricrin, Wnt7b, Pmp22, Nid1, Klk8, Nme4, Lce1f, Fermt2, Atp6v1a, Antxr1, Lpin2, Rilpl2,
Fam162a, Ccr1, Dusp1, Plk3, Il33, Serpina3g, Cav1, Gjb3, Rbbp8, Fn1, Tapbp, Sult2b1, Itga6, Myo5b, Dgka, Icam1, Tubb3, Stfa3, Grk5, Col17a1, Alcam, Gpr137b, Tmem40, Ldhb, Usp2,
Itm2a, Zfp36l2, Pfkl, Ndrg2, Gpr137b-ps, Pcdh1, Rnf19b, Efemp1, St8sia2, Gsdma, Elf5, Cpeb4, Enah, Spon2, Chchd10, Aif1l, Tmprss2, Irf6, Serpine2, Tmem106b, Ces2g, Klk10, Ly6a, Trim13, Aqp3,
Ptprz1, Crct1, Elf3, Ppl, Spag1, Pou3f1, Ttpa, Adcy7, Alg5, Endod1, Cxcl5, Sgk1, Fzd6, Sack1f, Haus2, Slc27a4, Gdpd1, Cyp2s1, Sox15, Olr1, Ly6g6c, Ecm1, Nucb2, Atp6v1c2, Skic8,
Mgst2, Otub2, Lamb3, Zfand6, Pfkp, Wnt4, Hpgds, Sprr2i, F2r, Vcl, Ppbp, Hopx, Pdk1, Dhrs1, Tmem140, Spc25, Gm2a, Lpgat1, Myo1d, Bcl2l15, Gpr155, Mbnl3, Clcf1, Slc2a3, Nedd9,
Nppb, Stom, Lipe, Vwa5a, Gas7, Chrnb1, Ggact, Lce1l, Ifi204, Slc45a3, Hs6st1, Tjp2, Bcl11b, Myh14, Plaur, Prl4a1, Pvr, Nbea, Tmigd1, Alox12b, Map3k8, Angptl4, Tagln, Slc20a1, Rnf11,
Cdkn2b, Dusp14, Ccdc120, Ch25h, Cbr2, Agpat3, Hipk1, Csf2, Nbeal2, Zfand5, Acer1, Slc39a6, Cst6, Aff4, Ace2, Tnk2, Bace1, D16Ertd472e, Mal2, Timp1, Glul, Tmem229b, Adrb2, Smpdl3a, Pmepa1,
Bnip3, Iffo2, Tnpo1, Cdk2ap2, Fas, Serpine1, Edn2, Plec, Npl, Lin9, Ebpl, Mki67, Ptpra, Mak16, Sostdc1, Dennd6a, Eif4e3, Runx2, Aplp2, Tnfrsf23, Gabarapl2, Ltb4r1, Acaa1b, Map3k1, Rab11fip5,
Col7a1, Cast, Atp11a, Asprv1, Zfp185, Clic3, Pea15a, Il18rap, Enc1, Ndrg4, Cbr3, Scmh1, Zfand2a, Rhou, Nxn, F2rl1, Pola1, Aqp5, Postn, Rab9, Tmem98, Acsl5, Dap, Elovl6, Sdcbp,
Vkorc1, BC016579, Ca12, Zyx, Rin1, Zfp36l1, Bmp2k, Lgals1, Fam110a, Acot7, Suclg2, Cth, Il13ra1, Ctdspl, Mid1ip1, Cnot2, Grb7, Zfp362, Osbpl2, Slurp1, Mxd1, Ggct, Oplah, Akr1cl, Gpc4,
Shcbp1, Rassf9, Acadl, Pdgfb, Abcb1b, Dhx32, Rtkn, Marveld3, Acp3, Kctd5, Eci2, Fbxw7, Phyh, Pkp2, Clock, Fam107b, Syngr1, Esyt3, Slc5a1, Cdc25b, Loxl4, Igfbp3, Atp2c2, Tnfaip8l1, Cln8,
Cask, Inhbb, Hoxc13, Nr1d2, Ccdc92, Tnks2, Smad7, Pus10, Col5a2, Sowahc, Slc44a2, Eps15, Cebpa, Ocln, Frmd8, Ddhd1, Slc16a3, Tpm1, Ptk2b, Rb1, Itgb6, Mmp10, Il10rb, 1110059E24Rik, Creld2,
Frmd4b, Lypd3, Bok, Olfm1, Top1mt, Dgat2, Acad11, Kctd1, Mest, Ehd1, Kat2b, Pcyox1, Cbx4, Gdpd3, Gch1, Sh3bgrl, Peg3, Lcn2, Nrbp2, Atr, Unc13b, Lrrc1, Id3, Cd68, Zmiz2,
Pts, Oxct1, Ak4, Ctsw, Ssbp2, Serpinb1b, Ano1, Actg2, Limk2, Gne, Adipor2, Nabp1, Pard6g, Cd24a, Slc23a3, Fgfr2, Toe1, Nck2, Sh3bgrl3, Stk17b, Fam111a, Echs1, Smc2, Mrps12, Bcam
